Gene list: BRD-K83751422
Species: Homo sapiens
Database: Harmonizome dataset LINCS L1000 CMAP Chemical Perturbation Consensus Signatures
Set type: small molecule perturbation
Association: gene-small molecule associations by differential expression of gene following small molecule perturbation
Measurement: gene expression by L1000 assay

Increased expression (484):
TXNL4B, SLC2A2, GLRA3, ZNF81, LRAT, AFM, MCF2L2, EPHB4, GYS2, CNGB1, ANGPTL3, PDE12, TEX14, CADPS, ZNF407, CNTN6, CRHBP, HAO1, BRCA2, F13B, IMPG1, F9, ZNF780B, CYP3A4, PDE6C,
IFNA8, CMKLR2, UGT2B4, SGCG, RAVER2, TRIB3, SCN11A, PDE6H, ZNF674, EPHA7, BPESC1, HSD17B6, DHFRP3, TBR1, CLCA3P, TULP2, APC, PTH, KNL1, SULT2A1, AKR1D1, IL12RB2, RFPL1, SPO11, CCR4,
TRPC5, MIA2, SMG1, PURG, SLC22A1, CETN3, ACOXL, USH2A, KIAA0408, CYSLTR1, BHMT2, QPCTL, HNRNPA3P1, LPAR4, TNP2, MBL2, SNHG3, NRG1, ADAMTS20, GABRG3, EPRS1, ZNF157, C9, RORB, SUV39H2,
ZNF471, AMELX, CYP3A7, GCM1, HERC4, ALDH8A1, APOF, EHHADH, IKZF3, VENTXP1, SLC38A4, IL33R, CYP2A6, GADD45A, LPAR2, NACA, SNX29P2, TRMT44, OTC, PAH, CFHR5, G6PC1, RAD21L1, ADAM2, FRMPD1,
ADH6, SBNO1, MORC1, SLC16A2, TLL1, HGF, LECT2, ZNF80, PPBPP2, FCGR1A, SERPINC1, CYP3A43, IFNA2, SLC34A1, NIN, SYCE1L, F12, LINC00588, CDY1, SLC4A10, TTR, TSPAN2, TRPC6, ERC1, ZBED4,
KIF16B, RBPMS, GCM2, MTTP, RUNX1T1, PHF24, NTRK1, MYO7B, CPB2, FETUB, LPA, GRIK1, PMCHL1, ANKRD36BP2, C8A, AGXT, SLCO1B1, MACO1, CYP7A1, CYP2C8, NPY2R, CDO1, PTPN11, AADAC, PLG,
TEX12, CEP295, PAPOLB, TAF7L, AGBL3, ZNF682, SLC6A1, PDC, RSF1, APCS, FOXD3, MLNR, RAB9BP1, PAFAH1B1, OR2F2, IL36G, VIP, UTF1, SH3TC2, C8B, FAM13C, HYAL1, BTC, SCN7A, GCKR,
PRKN, ELOVL6, OPN1SW, TAT, C6, ITGA1, ABCD2, NOX3, RGN, PROC, NDUFAF5, EEF2, POU1F1, CCDC198, ZNF480, FKRP, POU4F3, MYH15, MAGIX, PRG4, RNF44, H2BC17, KCNV1, THPO, CFAP68,
LIPG, IL1RAPL1, AFAP1, AKAP6, LARP4, HTR7, SERPINA4, EDIL3, RCAN3, DAZL, BHMT, GABRR1, PDZRN4, GPX5, PCDH8, ZNF214, THAP9, FEZF2, SPATA31F2P, PIPOX, DCHS1, GAPVD1, PITPNM3, ABCB11, TAC1,
SERPING1, FCN2, PSG3, KRTAP9-9, PEX5L, OR2J3, VHL, SERPIND1, BPTF, LUC7L3, PLA2G2F, INHBE, KCNV2, RARS2, KNG1, FAM135A, XCR1, PPP2R2B, ZNF234, NDUFAF7, HPR, SIGLEC6, SOX30, SEMG1, TRPC4,
IFNA1, MSX2, RAPGEF4, SERPINA7, STAMBPL1, DDX25, ZNF41, SUPV3L1, OR2B2, ADCY10, TAF13, GGCX, DESI1, CD320, ACSL6, LIPC, TAC3, SLC25A31, GRK5, FKBP11, FAM13B, TMOD2, ITSN1, PCGF3, PBOV1,
KLF7, PRKG1, ST8SIA5, POU2F1, C8G, ATP2A2, AKR1C4, SCAI, ZBTB33, MAU2, AZGP1P1, HMBOX1, TAF1B, ADAR, ARID3A, CLSTN2, ZNF345, KIF21B, PLAG1, CHML, AMACR, SCN8A, DMC1, AP4E1, HRH4,
VGLL3, NLGN4Y, GALR1, CCDC144A, SPICE1, HBE1, RBMY2FP, CHRM3, KLHL4, SIRT4, SLC12A2, FKBP14, TBCA, PTTG2, PABPC3, KIAA1549L, THSD4, GLP2R, OR2W1, H2BC14, KLKB1, NR1I3, FAM168A, ATXN3L, ATAD5,
SEPTIN6, CYP2C9, GNAS, IL26, SPAG9, BTF3P11, DST, HMGN5, SLC35D1, DCX, CCNA1, NARS1, RNPS1, BCAT1, PWAR5, FABP1, LINC00574, ZXDB, EXOC6B, DBF4B, LOC730101, CPEB3, PRRC2B, GABRA5, OAS2,
OR6A2, USP53, DPYS, KANSL1L, LPAL2, GOSR2, MS4A2, NR2C2, TAS2R16, NAA16, ZNF549, GNRHR, PPEF2, SLC43A1, SDS, KDR, RAP1A, PCYT1B, CRP, DCAF16, ADGB, DPP4, BPNT1, MYEF2, GARNL3,
UBA52, ELAVL2, FAM193A, IL2, NID1, CACNA1C, ADAM7, PTPRZ1, SLC10A1, SMIM2, CNGA3, MTUS2, FMO5, CBLL1, ZNF695, TENM3, KLF8, RAD51, CORO2B, CPN2, KCNH6, CXXC1, MAP4K1, DIAPH3, MMP10,
LGI1, ASCL2, UNC93A, GPC4, CYP4A11, NEK1, SBSPON, SSTR2, MAN2A1, ADIPOR2, FBP1, NFASC, NRDE2, SCARF1, POLR3G, GPLD1, MX1, CRYBA1, ABCG5, ZNF675, RDH16, CRCP, SAGE1, TRAF3IP3, ADAMTS8,
GPR75, HCRTR1, PDPR, TAS2R9, DIAPH1, PKD2L2, IFI6, LDHAL6B, ZNF749, MGAT4C, CDC14A, NACA4P, MATN3, RS1, HSPA9, ZRSR2, CNR1, TTPA, ADAM3A, GNRH1, MST1, UPF2, MTMR7, ANKRD11, RPE65,
OPRM1, H2BC5, TGS1, NR2C1, RAD17, HGFAC, GAP43, ZMYM2, FBXW2, ZNF473, PRKAB2, CEP97, MBNL3, TNFRSF10B, GPM6B, YTHDC2, RPL13P5, OR11A1, KCNA3, APOC3, PCDHB8, ST8SIA2, RIC3, COL5A3, CTH,
NPHP1, MFAP1, RPA4, SMG7-AS1, MMRN1, STK10, MTRF1L, DIS3, PPY

Decreased expression (288):
RPS3A RPS6 RPS21 CD1C PPCS CCNO RPS15A CD209 CD1A RPS13 GALE MS4A5 FIG4 FUT2 LYRM9 PSMB2 TUBA8 PHYHIP WTAP MECR ICA1 SNF8 MKS1 DSPP LAMA1
RPA2 SGK2 NQO1 CLEC7A SLC5A7 PRKG2 PARP16 GPRC5D PPIEL PSMC6 LEF1 COA3 DYNLRB1 RNF170 HOXD9 KIF25 MRPL40 DNAAF1 RPS14 FRAS1 NIPSNAP2 STX4 CXCR3 CLEC10A CXCL3
ARF5 PDE9A TINF2 CAMK1 SMARCD2 ELOVL1 IFNB1 SLC38A6 CHRNA2 EDA KLHL27 HLA-DMB MUC1 F13A1 TJP3 IRF5 NEURL1 ADRB3 YIPF2 TSPYL1 SSX3 B9D2 BIRC3 NENF HCP5
CDK1 HDAC2 DNAH7 ABHD11 C11orf21 PPP1R7 NFKBIA AP1G2 RAB25 IGLL1 MADCAM1 FCGBP CR2 CASP5 EBNA1BP2 CFAP69 PYCR1 PSMB1 ABCG4 TPSG1 PADI1 SLC25A11 JMJD7 ERMP1 CPVL
MEAF6 LINC01565 SPTBN2 ATP5MF LRRN2 ATP1B1 SMNDC1 RNF146 CLEC4A SEC23A MBD5 PARD6A FBXO40 CLBA1 MRTFB ZSCAN18 TTLL3 RBPJL PDCD6 LBR LRRC1 NFKBIE LRRC61 ZDHHC4 HOXD11
PAX2 RNF141 COPS3 MRAS TYR FRK RAD54B CASP4 LTF MTCH2 TBX10 COPS6 P2RX2 ARHGEF9 CLUL1 RAMP1 TPD52L1 SLC25A40 TBL2 KYNU SLC24A1 DYRK1B MZT2A LSM4 S100A13
YIPF6 IQCK CYBRD1 KCTD17 STAMBP RENBP IL7 PSMB6 ST20 QRSL1 ALOX5 TMED1 RAB40B APH1B INSL4 SV2A GPRC5B FAT1 RBM17 SCUBE2 S100A3 DPY19L1P1 HOXD10 KCNJ6 UEVLD
CMTM6 NALF2 TRAPPC9 ASPH PRAMEF11 AP1M2 A4GALT MAGEC2 BCL7A TPPP BOLA1 NFYC NAAA UROD DYNC1I1 TMEM9B CNKSR1 MMP12 SYK KIAA0753 NCKAP1L CD1B FOXJ1 DAPK2 MAP6D1
MCM9 PRKAR2B IFT52 HSPB7 HEMK1 DDO KLF4 PPIC TMEM248 RUVBL1 CALU RPL22 HOXB7 SLC35E3 MYL5 POU6F1 RHAG POGLUT1 FDFT1 MUC4 CRYBB3 KRT33B TSR2 TOP2A LILRB1
GJA4 KLF5 PDGFC GPRIN2 TRIT1 HLA-DRB6 PPIH ANKRD6 TNFRSF14 TSNAXIP1 ARPC5 SHTN1 FRMD1 HLA-DMA AKR1C3 LRP1 CA9 TLX1 ALDH5A1 KAT6A GPN2 TMEM106B RNASET2 NFU1 USE1
IFT46 CAPZA2 PPP1R17 SCD5 KRCC1 PPIF POP4 ELP3 VRTN VIPR2 MAP2K6 CFAP45 VPS9D1 GLRX TWF2 CYTH3 BMX ZC2HC1C CAND1 PTCRA FOLR2 RNASE1 AGAP2 SAMD14 APOD
CLMN WHRN MAD2L1 SCN5A HGSNAT RAG1 MACROH2A2 DNAAF11 SLC2A1 SPTB TMBIM1 LMBRD1 ANXA4
